Organism: Homo sapiens
Source: Harmonizome dataset NIBR DRUG-seq U2OS MoA Box Gene Expression Profiles
Set type: drug perturbation
Association: gene-drug perturbation associations by differential expression of gene following drug perturbation
Measurement: gene expression by RNA-seq

Increased expression (185):
RPLP1, RPLP2, RPL37, ROMO1, COX6B1, UQCR10, RPS27, FAU, COX5B, RPS19, C19orf33, RPS21, RPL38, RPL28, S100A6, NDUFA11, RPL41, GSTP1, TMEM258, COX8A, RPS15, RPL18A, RPL37A, S100A9, RPL18,
UBA52, LGALS1, NAA38, S100A2, NDUFA13, RPS10, POLR2L, RPL35, UQCR11, RPS3, SSR4, RPS29, RPS18, PSMB6, COX6A1, RPS5, NDUFA3, RPL36, MZT2B, BLVRB, UQCRQ, UBL5, VPS28, MT1E, RPS9,
ELOB, MZT2A, ZNHIT1, TBCB, NDUFB7, HDGF, RPL35A, TMSB10, SNRPD2, MRPL14, CISD3, UBC, MRPL41, GUK1, TMEM9, RPL34, TMEM256, PHPT1, RPL39, UBB, LAGE3, NDUFB11, COX7A2, C12orf57, TALDO1,
ATP5MF, RPL27, NDUFC2, TOMM5, POLR2I, POLR2E, ATOX1, LAMTOR4, NDUFB9, NF2, CHURC1-FNTB, TIMP1, NDUFS7, RBX1, MRPL51, GPX4, MRPL13, MRPL52, RNF181, ERGIC3, NAA10, TMEM109, TMA7, UXT, UQCC2,
MCM4, TSTD1, NDUFB10, DDTL, OST4, NDUFS8, RPS17, MRPL40, ZNRD2, UQCC3, C19orf81, KRT18, ZNF593, RPL13A, HCFC1R1, MYL12B, PSMB3, PSMC3, ECI1, RPL29, CCNB1, NDUFA2, CENPX, RPL19, MDH2,
COX4I1, POLR2F, NDUFAF8, CIAO2B, RBP1, ATP5MG, LSM7, C5orf46, NDUFA9, RPS6KB2, CENPM, RPL8, EDF1, SELENOW, ETHE1, BOLA2B, DGCR6L, PNKD, ATP5F1E, PFDN5, RPL31, LSM2, AURKAIP1, RABAC1, TIMM10,
TMEM160, GPX1, TRAP1, TIMM17B, SCAND1, OAZ1, S100A10, CCDC142, HSD17B10, CHLSN, ATP5MC1, NME1, METRN, SSNA1, MTLN, PRDX2, BLOC1S1, MAPKAPK2, RPS26, FTL, MICOS13, IFITM3, RPL15, RPS16, RPS11,
MRPS34, GGT1, BCL7C, DPM3, GSTO1, SMDT1, GADD45GIP1, ISOC2, MRPL24, LRRC75A

Decreased expression (83):
NFKBIA, RPL11, LRRC37B, RXYLT1, RPS14, TARDBP, MYL6, RBPJ, CERS6, ALDH9A1, TOR1B, UBAP2, HRNR, SPG21, RNF11, ZNF740, CMTM3, FRMD5, PPDPF, STYXL1, WTAP, SAV1, FHL2, PMEPA1, GFM2,
C1orf216, KIF5B, MCM3, INTS4, USP21, SF1, CDC20, RBFOX2, PLEK2, KPNB1, HNRNPA2B1, PPP1R26, ZNF395, TSC22D1, PRRC2B, FLII, AFG3L2, GLTP, ESYT1, SAPCD2, IFNGR1, DCAF7, ARID1A, BRF2, DYNC1H1,
KRT81, LDHB, VAPA, DAND5, PKM, PHGDH, C9orf78, ZSCAN29, VPS72, KTN1, APEX2, NFKB1, CDCA4, ATP6V0C, ACTN1, ARF1, GNAS, LRRFIP1, RAB8A, NDN, RAB7A, YBX1, ATN1, IST1, PALLD,
GMEB2, COTL1, RRM2, GPC6, CKAP4, ATP11B, MRPS10, ILF3

Set: CB-12-HC20_0.01uM
Dose=0.01uM, Palmidrol, Cannabinoid CB2 Agonists targeting CNR2, GPR55 (Novartis, 4671)
Link: https://pubchem.ncbi.nlm.nih.gov/compound/4671
